Organism: Homo sapiens
Source: Enrichr library LINCS L1000 Chem Pert
Set type: genes differentially expressed after treatment with a drug or compound
Resource: https://clue.io/

Up-regulated or higher (48):
- GNB5 (G protein subunit beta 5)
- APEH (acylaminoacyl-peptide hydrolase)
- SMC1A (structural maintenance of chromosomes 1A)
- GRID2 (glutamate ionotropic receptor delta type subunit 2)
- DSG2 (desmoglein 2)
- CFAP45 (cilia and flagella associated protein 45)
- DLGAP4 (DLG associated protein 4)
- CLTA (clathrin light chain A)
- ASRGL1 (asparaginase and isoaspartyl peptidase 1)
- CLCN7 (Cl-/H+ antiporter 7)
- SYK (spleen associated tyrosine kinase)
- NAXD (NAD(P)HX dehydratase)
- KLHL22 (kelch like family member 22)
- DNAJC6 (DnaJ heat shock protein family (Hsp40) member C6)
- CYP2A7 (cytochrome P450 family 2 subfamily A member 7)
- DNMT3L (DNA methyltransferase 3 like)
- CA12 (carbonic anhydrase 12)
- BATF (basic leucine zipper ATF-like transcription factor)
- OXA1L (OXA1L mitochondrial inner membrane insertase)
- PPP2R3C (protein phosphatase 2 regulatory subunit B''gamma)
- AKR1C2 (aldo-keto reductase family 1 member C2)
- BTF3P11 (basic transcription factor 3 pseudogene 11)
- PTK2B (protein tyrosine kinase 2 beta)
- ST8SIA3 (ST8 alpha-N-acetyl-neuraminide alpha-2,8-sialyltransferase 3)
- TAX1BP1 (Tax1 binding protein 1)
- ABL1 (ABL proto-oncogene 1, non-receptor tyrosine kinase)
- ASS1 (argininosuccinate synthase 1)
- PTGDR (prostaglandin D2 receptor)
- IL22RA1 (interleukin 22 receptor subunit alpha 1)
- ASPH (aspartate beta-hydroxylase)
- MAIP1 (matrix AAA peptidase interacting protein 1)
- ASMT (acetylserotonin O-methyltransferase)
- CHRDL1 (chordin like 1)
- CBFA2T2 (CBFA2/RUNX1 partner transcriptional co-repressor 2)
- SLC27A3 (solute carrier family 27 member 3)
- DLGAP1 (DLG associated protein 1)
- SNCA (synuclein alpha)
- EP400 (E1A binding protein p400)
- GMNN (geminin DNA replication inhibitor)
- DICER1 (dicer 1, ribonuclease III)
- ARHGEF18 (Rho/Rac guanine nucleotide exchange factor 18)
- CDH3 (cadherin 3)
- IGSF3 (immunoglobulin superfamily member 3)
- ARHGAP19 (Rho GTPase activating protein 19)
- ARHGAP28 (Rho GTPase activating protein 28)
- ADH5 (alcohol dehydrogenase 5 (class III), chi polypeptide)
- NOTCH1 (notch receptor 1)
- CIZ1 (CDKN1A interacting zinc finger protein 1)

Down-regulated or lower (5):
ACKR1, ATP2B2, CHD3, ELK4, ITCH

Set: CPC005 PC3 24H-tamoxifen, 4-hydroxy-, (z)--10.0
